Set: BRD-K61033289_15-Deoxy-?12,14-prostaglandin J2_SNGM_6.0_h_10.0_um
Species: Homo sapiens
Database: Harmonizome dataset LINCS L1000 CMAP Signatures of Differentially Expressed Genes for Small Molecules
Set type: small molecule perturbation
Association: gene-small molecule associations by differential expression of gene following small molecule perturbation
Measurement: gene expression by L1000 assay

Increased expression (81):
- 1060P11.3
- ABHD4 (abhydrolase domain containing 4, N-acyl phospholipase B)
- AKR1C1 (aldo-keto reductase family 1 member C1)
- AKR1C2 (aldo-keto reductase family 1 member C2)
- AKR1C3 (aldo-keto reductase family 1 member C3)
- ARID5B (AT-rich interaction domain 5B)
- ASNS (asparagine synthetase (glutamine-hydrolyzing))
- BAG3 (BAG cochaperone 3)
- C1S (complement C1s)
- C3 (complement C3)
- CASP2 (caspase 2)
- CD163 (CD163 molecule)
- CEMIP (cell migration inducing hyaluronidase 1)
- CHAC1 (ChaC glutathione specific gamma-glutamylcyclotransferase 1)
- CHI3L1 (chitinase 3 like 1)
- CHN1 (chimerin 1)
- CILP (cartilage intermediate layer protein)
- CLDND1 (claudin domain containing 1)
- CLEC2B (C-type lectin domain family 2 member B)
- CNN3 (calponin 3)
- COL6A1 (collagen type VI alpha 1 chain)
- COL6A2 (collagen type VI alpha 2 chain)
- COLEC12 (collectin subfamily member 12)
- CP (ceruloplasmin)
- CRABP2 (cellular retinoic acid binding protein 2)
- DCN (decorin)
- DEPP1 (DEPP autophagy regulator 1)
- DKK1 (dickkopf Wnt signaling pathway inhibitor 1)
- DNAJB1 (DnaJ heat shock protein family (Hsp40) member B1)
- EFEMP1 (EGF-like fibulin extracellular matrix protein 1)
- EIF1 (eukaryotic translation initiation factor 1)
- EIF2S2 (eukaryotic translation initiation factor 2 subunit beta)
- G6PD (glucose-6-phosphate dehydrogenase)
- GCLM (glutamate-cysteine ligase modifier subunit)
- GJA1 (gap junction protein alpha 1)
- GLUL (glutamate-ammonia ligase)
- HMOX1 (heme oxygenase 1)
- HNRNPH1 (heterogeneous nuclear ribonucleoprotein H1)
- HOXD1 (homeobox D1)
- HSPA6 (heat shock protein family A (Hsp70) member 6)
- HSPA8 (heat shock protein family A (Hsp70) member 8)
- HSPH1 (heat shock protein family H (Hsp110) member 1)
- IFRD1 (interferon related developmental regulator 1)
- IGFBP5 (insulin like growth factor binding protein 5)
- IGLL1 (immunoglobulin lambda like polypeptide 1)
- IPO13 (importin 13)
- KIAA0753 (KIAA0753)
- KRT19 (keratin 19)
- KRT6A (keratin 6A)
- LGALS8 (galectin 8)
- LGR5 (leucine rich repeat containing G protein-coupled receptor 5)
- LOX (lysyl oxidase)
- MBNL2 (muscleblind like splicing regulator 2)
- ME1 (malic enzyme 1)
- MYBPC1 (myosin binding protein C1)
- NQO1 (NAD(P)H quinone dehydrogenase 1)
- NRCAM (neuronal cell adhesion molecule)
- NRIP1 (nuclear receptor interacting protein 1)
- PCOLCE (procollagen C-endopeptidase enhancer)
- PEG10 (paternally expressed 10)
- PLA2G2A (phospholipase A2 group IIA)
- PLOD2 (procollagen-lysine,2-oxoglutarate 5-dioxygenase 2)
- POLR1D (RNA polymerase I and III subunit D)
- PTGS1 (prostaglandin-endoperoxide synthase 1)
- PTX3 (pentraxin 3)
- RRM2 (ribonucleotide reductase regulatory subunit M2)
- SELENOP (selenoprotein P)
- SERPINH1 (serpin family H member 1)
- SFN (stratifin)
- SLC16A7 (solute carrier family 16 member 7)
- SRPX2 (sushi repeat containing protein X-linked 2)
- STC2 (stanniocalcin 2)
- SULF1 (sulfatase 1)
- TF (transferrin)
- TKT (transketolase)
- TPD52 (tumor protein D52)
- TPD52L1 (TPD52 like 1)
- TSPAN7 (tetraspanin 7)
- TXNRD1 (thioredoxin reductase 1)
- VTCN1 (V-set domain containing T cell activation inhibitor 1)
- XIST (X inactive specific transcript)

Decreased expression (37):
- FGF13 (fibroblast growth factor 13)
- DDX17 (DEAD-box helicase 17)
- KRT7 (keratin 7)
- CXCR4 (C-X-C motif chemokine receptor 4)
- BASP1 (brain abundant membrane attached signal protein 1)
- PROM1 (prominin 1)
- APOLD1 (apolipoprotein L domain containing 1)
- RGS1 (regulator of G protein signaling 1)
- CTSC (cathepsin C)
- SLC27A2 (solute carrier family 27 member 2)
- BMP2 (bone morphogenetic protein 2)
- MGLL (monoglyceride lipase)
- EIF5A (eukaryotic translation initiation factor 5A)
- HMGCS2 (3-hydroxy-3-methylglutaryl-CoA synthase 2)
- PLK2 (polo like kinase 2)
- SFRP1 (secreted frizzled related protein 1)
- NELL2 (neural EGFL like 2)
- PNMA2 (PNMA family member 2)
- F2RL1 (F2R like trypsin receptor 1)
- BAZ1A (bromodomain adjacent to zinc finger domain 1A)
- SLC3A1 (solute carrier family 3 member 1)
- CYP3A5 (cytochrome P450 family 3 subfamily A member 5)
- CCN2 (cellular communication network factor 2)
- AQP3 (aquaporin 3 (Gill blood group))
- NFIB (nuclear factor I B)
- ANOS1 (anosmin 1)
- DACH1 (dachshund family transcription factor 1)
- XPNPEP1 (X-prolyl aminopeptidase 1)
- CDS1 (CDP-diacylglycerol synthase 1)
- NETO2 (neuropilin and tolloid like 2)
- VNN1 (vanin 1)
- F2R (coagulation factor II thrombin receptor)
- DUSP3 (dual specificity phosphatase 3)
- TOB2 (transducer of ERBB2, 2)
- DEGS1 (delta 4-desaturase, sphingolipid 1)
- VAMP8 (vesicle associated membrane protein 8)
- FZD1 (frizzled class receptor 1)
